Organism: Mus musculus (genes given as human orthologs)
Source: ChEA3 benchmark signatures
Content: genes that go down after a single transcription factor is knocked out, knocked down or overexpressed (GEO study)

Genes (260):
CFL1, VCP, ARPC1B, ACTB, VPS26A, PLXNB2, SGK1, PRKCD, CAPN15, HNRNPF, NUCB1, ALDOA, TBXAS1, MSRB1, PSMB4, ANPEP, RPS5, ETFA, TMBIM6, DGKZ, BRI3, ADGRE5, CAPZB, HNRNPLL, NINJ1,
CTSH, CD74, XIST, TMEM131, BHLHE40, GRN, GADD45A, EMP3, GBA1, CTNNB1, MT1A, UCP2, DHRS7, ITGAX, MIF, ATP5F1E, ALAS1, ACTR2, PTMA, ATP6V1G1, SLC15A3, RPL27A, TPRA1, IFI30, POLR2L,
P2RX4, ARGLU1, TCIRG1, HEXA, PABPC1, UNC93B1, GLTP, ZBED5, SNRPG, NRP2, TGM2, EIF3G, ATP5MC1, RPN1, CNPPD1, TPT1, ACADVL, CRIP1, CALR, ILK, RNH1, PSMB5, MFGE8, CIC, SELENOP,
RABAC1, COX4I1, COX5B, SBDS, CSF2RBP1, PRKCB, LXN, FABP4, LRP1, LITAF, GM2A, TIMM8B, SLC6A8, EIF3C, FBXO38, GNG12, RPL23, PSMD14, SH3BGRL3, GNL3, PDGFA, MYO1F, CEBPB, ABCG1, CKB,
NDUFB3, NEAT1, MINDY1, ARPC1A, SPCS3, IDH1, TECPR1, NPC1, MYOF, NIBAN2, CLTC, TOMM6, NPC2, ANXA5, GSTO1, COXFA4, DHRS3, COPS9, FABP5, LGMN, LAMTOR3, PEBP1, TALDO1, RPL13A, U2AF2,
PLK2, RAC2, GNS, NDUFS3, H3-3B, EDEM2, GAS6, LDHA, VDAC2, ELOVL1, NAGK, NISCH, CYTH1, TAPBP, MYO9B, RAB7A, DAPK1, ATP6V1C1, ATP6V1B2, ARHGDIA, CTSZ, SHKBP1, SUB1, ATP5MC3, ATP6AP1,
PSMB3, RILPL2, C1QBP, SEMA4D, CD9, SDHB, AAMP, STT3B, ATAD3A, ATP6V0D1, HIPK2, RENBP, SLC39A7, PLXND1, ATP5PF, APLP2, LILRB4, MPC1, PTPRE, CSF1R, FCGR2B, ITGB2, TLR2, BRD4, CTSD,
CSK, GPR137B, ACTN4, ATP5F1C, ACP5, GABARAPL1, SLC48A1, PFN1, PSMD8, NDUFS7, CSTB, SEC61G, RPS17, BLNK, DNMT3A, RPL41, LAMP1, IMPACT, EMB, VTI1B, RPLP2, GPNMB, CERK, SLC38A1, SLC25A3,
TYROBP, CREG1, TEP1, CYBA, COX6C, VPS28, AP2S1, AKR1A1, ATP6V0C, PGD, ATP6V0E1, TMSB10, CD52, ATP6V1E1, HSPA5, ATP5F1B, LIPA, EEF2, IQSEC1, CTSB, TREM2, BLVRB, RPL12, PMP22, ARHGEF1,
MAN2B1, TNIP1, S100A11, PLD3, TCEAL9, RPL14, DYNC1H1, LGALS3, SEPTIN9, BAX, ARRB2, CCRL2, CLEC7A, ESYT1, MROH1, LRPAP1, SLC25A5, RPL23A, FLNA, TKT, PLA2G7, SLC11A1, LAPTM5, ATP6AP2, CPSF1,
RPL28, EVL, PTK2B, PABPN1, ACTG1, SLC29A1, CTSA, PSAP, NR1H2, RPLP1

Experiment: VDR KO MOUSE GSE2421 CREEDSID GENE 1152 DOWN
